Organism: Homo sapiens
Source: Harmonizome dataset NIBR DRUG-seq U2OS MoA Box Gene Expression Profiles
Set type: drug perturbation
Association: gene-drug perturbation associations by differential expression of gene following drug perturbation
Measurement: gene expression by RNA-seq

Increased expression (11):
RPL37A, FAU, BAAT, IFI27L2, ANLN, RPS29, ATP5F1E, COL28A1, RPLP2, EIF4E2, C19orf33

Decreased expression (15):
TMEM184B, SLC7A5, COMMD7, SPNS1, TMEM120A, EXT2, GCN1, EMC1, UBN1, UBE2Q1, SLC41A3, HNRNPA3, RANBP3, DGKZ, NSUN2

Gene list: BD-80-SK69_0.01uM
Dose=0.01uM, (-)-Isolongifolol, UGT2B7 gene inhibitor targeting UGT2B7 (Novartis, 572865)
Link: https://pubchem.ncbi.nlm.nih.gov/compound/572865
